Organism: Homo sapiens
Source: Enrichr library Drug Perturbations from GEO
Set type: genes differentially expressed after treatment with a drug or compound
Resource: http://www.ncbi.nlm.nih.gov/geo/

Up-regulated or higher (349):
CD83 HCAR3 ARRDC3 CHST7 OTOA SLC7A11 MMP1 RGCC CHI3L1 MS4A4A ISG15 PLEKHF1 ADGRE1 ZFP36 FCRLB SAT1 SH3BGRL3 MREG SPPL2A SERPINE1 FZD7 LOC388820 RGS2 CD164 VWA5A
MYO1E LOC100505592 AQP9 CXCL16 EGR3 CD109 AREG SERPINI1 CYBB LOC728730 CEBPB CYSTM1 GLIPR2 EMP1 ATP6V0D2 CD55 TVP23B CD300A ZFP36L1 C3AR1 GPR137B VWF JUN CD68 CYTIP
TDRD9 BCL2A1 BCL6 CD52 AHCYL1 CD22 FCGR2B PSD3 SLC12A6 SLC20A1 CCR1 THEMIS2 SH2B3 GPNMB ARHGEF3 IFIT3 SLC2A14 FAP P2RX4 TESK2 MOSPD1 TNFRSF12A FGR PIK3AP1 MAFF
LY96 MTUS1 AKR1C3 TRPV2 S100A9 TMEM140 ARL4C HTR2B IFI30 OLR1 CLIP4 LRP10 SNX9 TNFRSF1B OSTM1 GPCPD1 SLC7A7 VIM SLFN5 MCEMP1 CDKN2B SLC2A3 CXCL8 SPP1 BHLHE40
ABCA1 FTH1P5 PPBP LOC100131541 FBXO32 SLC12A8 VSIG4 SPNS1 FCRLA PILRA KLHL6 MICAL2 NCF2 ITGAX NDRG1 TOGARAM2 FCMR CCL4 UPP1 AVPI1 ITGA3 ITGB2-AS1 HS3ST2 UGCG TLR1
IL22RA2 HAVCR2 GPR82 ITGA6 LOC100509635 SPSB1 SUCNR1 NCF1C SMAD7 ACP5 FCER1G GABARAPL1 SLC16A6 ALOX5AP SGK1 TIMP1 FNIP2 MXD1 GPAT3 IFIT2 ITPR1 DUSP5 RGS13 LINC01588 ZMIZ1-AS1
MAFB TRAJ17 TNFRSF10B FCAR CCL2 RNF149 CRTAM METRNL LILRA3 KYNU MMP7 HES1 ERV3-2 NINJ1 RUBCNL RHBDF2 G6PD GDF15 IGF2R CCRL2 GPR84 MAP3K7CL PHLDA1 CD44 HNRNPLL
TCIRG1 AHRR CELF6 P2RX7 FLT1 RAB13 CHST2 DPYSL3 TRAC RNASE6 CD36 MIR22HG DOCK3 MAML2 MGLL NFIL3 MSMO1 EGR2 ICAM1 FOS FCER2 SUSD6 TREM1 YPEL4 SLC17A5
CNIH3 TNFSF14 SLC26A11 CHIT1 THBD IER3 GJA1 KCNE1 SLC29A3 CD180 OLFML2B MALAT1 CEMIP2 SLIT3 TSPAN33 CYP27A1 IER5L ANXA1 LRRC25 CCL7 CSF2RB OAS1 IL1B DCSTAMP DUSP6
FMNL3 INHBA PLA2G15 TRIB1 TDO2 HMOX1 CD82 DNAJB9 RGS1 IRF9 CCL20 GOLGA7B CYP4F3 NCF1 ACVR1 SLC24A3 ITGAL PIM1 MMP9 GPR65 EVL IL2RB ADTRP GALNT6 DUSP4
PEBP4 NCEH1 RIN2 TNFRSF21 MATK PECAM1 ITGAM C22orf42 SLC6A12 ENTHD1 IPCEF1 ATF3 SRXN1 SPOCD1 RNASE4 WIPI1 CD163 GPR34 APOC1 SHISA2 PLXDC2 CTSH LAMB3 PSAP IFI6
ARL15 IL7R ITGB7 IRF7 MILR1 SPRY2 MAP4K3 CTSB TYROBP KCNJ1 FABP4 TNFAIP3 TDRD3 CCDC9B OLFML2A FGL2 SDC4 CCL8 COL6A3 PPP1R15A CDKN1A C5AR1 PLAUR LINC01282 CDC42EP3
TNFSF15 SLAMF7 C1orf54 RHOBTB2 ZC3H12C TMEM178A SLC41A2 FTH1 DUSP10 NPC1 CD86 ADM PRR16 SLC31A2 IRF2BPL ITGB5 LRRC2 C3 DDIT4 ARHGAP18 CCL3 KLHL2 TBC1D2 KLF6 ADAM17
MYOF DUSP14 ATP6V0D1 MB SQLE DLGAP1-AS2 KCNN4 SLC5A3 AIM2 TREM2 LGALS3 CCL1 ITGB2 OLIG1 TPSB2 NR4A3 A2M CD14 LINC01281 SH3GLB1 CSF1R CADM1 ITGAD TPSAB1

Down-regulated or lower (251):
AFF2, ANKLE1, ANKRD35, ANXA2R, AOC1, APOBEC3B, ARHGAP11A, ART3, ASF1B, AZU1, BARD1, BEND6, BIRC5, BLM, BLNK, BMI1, BRCA2, BRIP1, BUB1B, C1orf162, C4orf46, CACNA2D3, CCDC136, CCDC15, CCNA2,
CCNB1, CD24, CDC20, CDC45, CDC6, CDC7, CDCA3, CDCA5, CDCA7, CDCA7L, CDCA8, CDKN3, CDT1, CENPA, CENPE, CENPH, CENPK, CENPM, CENPS, CENPU, CHAC2, CHRNA5, CIP2A, CLECL1, COMMD3,
CTNNAL1, CTPS1, CTSG, CXCR2, CYP46A1, CYTL1, DDIAS, DEFB1, DENND1A, DEPDC1B, DHFR, DLEU2, DPY19L2P2, DTL, DUT, E2F8, EFCAB7, ELANE, ELOVL3, EMB, EP300-AS1, EXO1, EZH2, F13A1, FAM216A,
FAM229B, FANCI, FANCL, FBXO43, FBXO5, FEN1, FIRRM, FKBP5, FMC1, FOXM1, GAPT, GFI1, GINS1, GINS3, GMNN, GPR160, HELLS, HOXA10, HOXA13, HSPA4L, IFT57, IGFBP2, IL40, IMPA2, INPP4B,
IPO5, IRAG2, IRX3, ITGB3BP, JADE3, KBTBD11, KCNK5, KCNN2, KIF11, KIF15, KIF18A, KIF18B, KIF20A, KIF23, KIF4A, KNTC1, LAMP5, LHX2, LIG1, LIMA1, LOC100130911, LOC100132741, LOC100505481, LOC100507455, LOC101929741,
LOC729088, LOC729680, LOC730101, LRRCC1, MAD2L1, MARCKS, MCM10, MCM2, MCM3, MCM4, MCM5, MCM6, MCM7, MIS18A, MKI67, MLC1, MND1, MNS1, MROCKI, MRPL1, MS4A3, MSRB3, MTFR2, MYB, MYBL2,
NASP, NCAPG, NCAPH, NDC80, NEGR1, NEIL3, NET1, NLRC3, NOG, NUCB2, NUDT1, OIP5, ORC1, OTULINL, P2RY8, PALD1, PARP1, PBK, PCLAF, PFAS, PIGU, PIK3CG, PLA2G4A, PLAC8, POLA1,
POLE2, POU4F1, PRIM1, PRKAR2B, PRMT6, PROSER2, PRSS12, PRTN3, PTPN22, PTX3, RAD51, RAD51AP1, RAD51C, RAD54L, RDM1, RFC5, RGS18, RMI1, RMI2, RNASE2, RNASE2CP, RNASE3, RNASEH2A, RPL39L, RRM2,
SACK1D, SAMD13, SDHAF3, SELL, SERPINB10, SKA1, SKA2, SLAIN1, SLC16A9, SLC26A9, SLPI, SMC2, SMIM10, SMIM24, SPAG1, SPART-AS1, SPC24, SPC25, SRI, SRPX, SSX2IP, STAR, TCF19, TENT5A, TENT5C,
TET1, TGIF2, TK1, TMEM163, TMPO-AS1, TNFSF13B, TPX2, TRIP13, TSPAN2, TSPAN5, TTK, TYMS, UHRF1, WDHD1, WDR54, WDR76, ZC3H12D, ZDHHC23, ZNF273, ZNF280C, ZNF367, ZNF670, ZNF680, ZNF850, ZSCAN31,
ZWINT

Set: phorbol 12-myristate 13-acetate (PMA) 27924 human GSE45417 sample 3246
Study: GSE45417
